Organism: Mus musculus
Source: Enrichr library RNAseq Automatic GEO Signatures Mouse
Set type: genes differentially expressed between conditions of a GEO RNA-seq study

Up-regulated or higher (250):
4930522L14Rik, AA986860, Abhd14a, Acadsb, Acat1, Acot11, Acsl1, Acss3, Adam1a, Agr2, Akap19, Akt1, Aldh1a1, Aldh1a7, Anapc13, Ang, Angptl1, Anxa3, Atp11c, B4galnt2, B4galt2, Basp1, BC024139, Bcas2, Bcl6b,
Bet1, Bod1, Bok, Bscl2, Btnl9, C1qtnf1, Ca8, Cadps2, Calml4, Carhsp1, Cav2, Ccdc158, Cd24a, Cd9, Cdk20, Cdk2ap2, Cdpf1, Cetn2, Cfi, Chchd10, Chpf2, Chrdl1, Chrm1, Chsy1, Cilk1,
Cisd2, Cldn18, Cldn8, Clps, Cnn2, Cnpy2, Cope, Copz2, Cox6a1, Cpm, Creb3l1, Csgalnact2, Cspg5, Ctdsp1, Ctsl, Cuta, Cym, Cyp11a1, D630036H23Rik, Ddrgk1, Deaf1, Dkk3, Dmc1, Gpt, Drap1,
Efs, Ehbp1l1, Eif4ebp1, Eny2, Epn1, Ergic1, Erp27, Etfbkmt, Ethe1, Etv5, Fam13a, Fam149a, Far1, Fbln1, Fgf1, Fgf10, Fgf11, Fgfr1, Fgfr3, Fnbp1l, Fndc7, Foxp2, Fundc1, Fut8, Galnt3,
Gas6, Gli1, Gls2, Gm12481, Gm42878, Gm6473, Gna12, Gpatch11, Gpr180, Gpr83, Gsta4, Gstm1, Gsto1, Hacd1, Hapln4, Hcfc1r1, Hdac7, Hmgcs2, Hsd17b10, Hsd17b14, Htra3, Ift27, Il11ra1, Il17re, Il34,
Impdh1, Inafm1, Irf2bp2, Isl2, Itih2, Iyd, Kcnip2, Mpp1, Kitl, Klf4, Liph, Lrig1, Lsm4, Ltbp3, Macrod1, Mamstr, Mdfic, Mesp2, Mfge8, Mgst2, Mmp15, Mospd3, Mrps12, Msrb3, mt-Nd3,
Mydgf, Myo16, Myzap, Ndrg2, Nfkbiz, Nipsnap2, Nr1i2, Nr3c2, Nup62cl, Olfml3, Ostc, Oxct1, P2rx6, P2ry14, Pacsin3, Pcdhga8, Pdcd10, Pdcd4, Pdcd5, Pdgfd, Pgm3, Pla2g4a, Plpp5, Plppr1, Pnliprp1,
Pnrc1, Pold2, Polr3gl, Ppargc1a, Ppcdc, Prdx4, Pgf, Ptgr1, Ptp4a3, Pycard, Pycr1, Rab11fip5, Rab27b, Rac3, Ramp3, Reg1, Rfng, Rims4, Rnase4, Rnd2, Rnf128, RP23-313J14.7, Samd13, Scara3, Sdr9c7,
Sdsl, Sec14l4, Serpinf2, Sh3bgrl3, Shfl, Slc12a8, Slc25a39, Slc71a2, Smim3, Smtn, Sord, Sostdc1, Sowahb, Sox12, Sox7, Spdef, Spop, Srp9, Stag3, Stk25, Stxbp6, Sucnr1, Tacc2, Tcaf2, Tcf21,
Tgfb1i1, Tmed6, Tmem47, Tmlhe, Tmsb4x, Tnfaip8l1, Tnfsf10, Triobp, Tspan1, Tspan13, Ushbp1, Usp25, Vat1, Vegfb, Vkorc1, Vps37c, Vsig2, Vtn, Wdr86, Ybx2, Zbtb42, Zdhhc7, Zfp605, Zfp825, Znrf1

Down-regulated or lower (250):
Cabp7, Zc3h12c, Crhr2, Rfx3, Castor2, Gip, Taf4b, Prune2, Pax6, Neurog3, Cdkl1, Ahi1, Ins2, Cdh23, Mmd2, Rbp4, Vip, Zswim5, Mlxipl, Vgll3, Prdm15, Dlgap2, Nup188, Ppp1r1a, Rab37,
Mybbp1a, Tmem163, Dlx1, Hmx2, Lamc1, Sphkap, Ptprt, Gpd2, Fmo4, Tmem178b, Poldip3, Casr, Iapp, Ogdh, Ffar4, Rap1gap2, Gm8203, Plxnb3, Emb, Ube3c, Jrk, Actb, Hdac4, Gm10167, Gpt2,
Pcnx1, Nepn, M1ap, Cers6, Prox1, Tmem171, Atp2a2, Fem1b, Clasp1, Glb1l2, Alpk1, Igsf3, Spopl, Kynu, Abhd15, Mtss1, Carmil1, Polr1b, Slc7a14, Tbl3, Sytl4, RP24-388A6.3, Wnk3, Lingo1, Fcgr2b,
Abcc4, Bhlhe23, Pam, Xpo5, Nav2, Pak3, Cer1, Nup214, Cd7, Ush2a, Pgap1, Ptgr3, Slc2a5, Camk4, Rab3gap2, Onecut3, Atp2a3, Prep, Ins1, Spock2, Dnajc13, Papss2, Adamts1, Adcy9, Cxcl10,
Idi1-ps1, Arhgap36, Ugt1a6b, Gse1, Smoc1, Plekhb1, Avpr1b, Xkr7, Gpx3, Gulo, Dock8, Nup210, Sall1, Aqp5, Adgrv1, Prss53, Cadps, G6pc2, Got1, Nrsn1, Npy, Nnat, Wdr7, Vat1l, Vwa5b1,
Gdap1, Or51e2, Lin28b, Trp53bp1, Cacna1i, Rangap1, Fbxl16, Rrp12, Syt9, Ppm1h, B4galt6, Obscn, Podnl1, Pdx1, Lgals3bp, Tmem215, Scgn, Rpl3-ps1, Nup58, Zpld1, Klb, Ocrl, Pdp2, Mafa, Gm3512,
Cltc, Usp18, Gcnt2, Slc28a3, Stat3, Adam23, Arx, Prkcb, Galns, Shtn1, Ap1g1, Pex5l, Mlip, Iqgap1, Flnb, Bcl2a1b, Fgd6, Itih1, Mafb, Fah, Kcnh1, Gjd2, Abtb2, Prpf8, Adra2a,
Zfp277, Grin3a, Pomt2, Cibar2, Vwa5b2, Tgm7, Ece1, Cand1, Wfdc2, Gm28374, Spic, Atp1a2, Rsph10b, Tspo, Glp1r, Ankrd33b, Elovl5, Cdh12, Ap3b2, Ksr2, Entpd3, Dnaja4, Prepl, Myt1, Gpatch2,
Kcnj11, Arhgef26, Acan, Tmem185b, Col19a1, Ffar1, Ldlrad3, Unc80, Chd7, Ifi202b, Ciroz, Rptor, Map9, Nol4, Cyfip2, Gtf3c1, Elf4, Kcnk16, Pctp, Oprd1, Abcc8, Brinp2, Uhmk1, Mnx1, Plcg2,
Nup205, Ncoa6, Chic1, Gast, Lrp8, Nup155, Enox1, Gm10045, Galr1, Clcn5, Fam167a, Chgb, Pcsk2, Trio, Atg16l2, Ptprn, Lrba, Gck, Nup153, Nkx6-1, H2-Q2, Gm17137, Tecpr1, Nup98, Celsr3

Set: Pdx1-Oc1 Cooperatively Drive Endocrine GSE77896 3
Study: GSE77896
